Mybl1 KO mouse GSE28025 sample 377
Mus musculus, Enrichr library Gene Perturbations from GEO

Study: GSE28025
Set type: genes differentially expressed after knockdown, knockout, mutation or overexpression of the named gene
Resource: http://www.ncbi.nlm.nih.gov/geo/

Up-regulated or higher (204):
1200015M12Rik, Aard, Abhd4, Abracl, Actb, Adh5, Akap12, Akr1a1, Akr1b8, Aldh1a1, Amhr2, Anapc5, Appl2, Atp6ap2, Basp1, BC094435, Bex1, Bex4, C1qbp, Capza2, Casp8ap2, Chchd10, Chchd2, Cldn11, Clu,
Cmas, Cnih1, Cox6a1, Cox6b1, Coxfa4, Cst12, Cst3, Cst9, Cstdc1, Ctsl, Cyb5a, Cyfip1, Dbi, Ddx3x, Defb19, Dek, Dmrt1, Dstn, Dynlt3, Eid1, Eif4a1, Elovl5, Ero1a, Fam236e, Fam236f,
Fau, Fkbp9, Fmr1nb, Gcsh, Gja1, Glb1l3, Glul, Cycs, Gm10268, Gm10335, Gm10709, Gm1140, Gm13363, Gm14226, Gm16374, GM19420, GM3601, Gm4076, Gm5805, Gm7334, Gm7536, Gm8225, Gsta4, Gstm2, Gstp1,
Hadh, Hba-a2, Hbb-b1, Hmgn1, Hmgn2-ps1, Hprt1, Hsd3b1, Hspa5, Hspa8, Hspd1, Inha, Insl3, Itm2c, Jund, Lamp2, Lamtor1, Lamtor3, Laptm4b, Ldhb, LOC100048552, LOC100505088, LOC630855, Lonrf3, Lpar3, Mageb16,
Maged1, Marcksl1, Mdh2, Mgst1, Morf4l2, Nckap1, Ndfip1, Ndufa1, Ndufb11, Nfkbia, Nme2, Nxf3, Oaz1, P4hb, Paip2, Pgrmc1, Ppib, Ppp2r1a, Pramel3d, Prdx1, Prkar2b, Ptgr1, Ptma, Pwwp3b, Qdpr,
Qpct, Rbbp7, Rbmy, Rhox13, Rnaset2b, Rpl10, Rpl10a, Rpl13a, Rpl14, Rpl17-ps10, Rpl17-ps9, Rpl18a, Rpl23, Rpl27a, Rpl3, Rpl31-ps12, Rpl31-ps17, Rpl36a, Rpl39, Rpl41, Rpl6, Rpl7a, Rpl9, Rplp0, Rplp1,
Rplp2, Rps10, Rps12, Rps14, Rps16-ps2, Rps2, Rps20, Rps21, Rps23, Rps27rt, Rps28, Rps29, Rps3a1, Rps5, Rps8, Rpsa, Sar1b, Scml2, Selenop, Serpina5, Sin3b, Slc25a3, Slc25a5, Smpx, Snap47,
Snhg6, Snhg8, Snx17, Acat2, Sparc, Srsf5, Syap1, Syce2, Tab3, Taf7l, Tceal9, Tex15, Tipin, Tktl1, Tm9sf5, Tmem255a, Tmsb4x, Tsx, Tuba1a, Tuba1b, Uba1y, Ubc, Uba52, Vbp1, Vcl,
Vim, Wasf1, Xlr4c, Ywhab

Down-regulated or lower (396):
Tcp1, Phkg2, Eif5, Speer1h, Morf4l1, Trim37, Gm5617, 1700066D14Rik, Fhl4, Psma8, Tuba3b, Crisp2, Rexo5, Eif4a2, Fyttd1, Efhc1, Dynlt2b, Dennd10, 1700010I14Rik, Pdcl2, Adam2, Srp19, Gtf2a2, Acot7, Ndufc1,
Pttg1, Swi5, Ammecr1l, Sav1, Meioc, Ccdc158, Lypd4, Mael, Stard6, Rimbp3, Pom121l2, Thoc7, Mrpl24, Morf4l1-ps1, Cox7a2, Sec23a, Cox8c, Tex30, Stt3b, Mad2l2, Pcna, Cfap206, Gm20621, Phf10, Hacd1,
Mpc2, Gm6788, Prps1l1, Uqcrc2, Pdhb, Tdrd9, Tmsb10, Cox7b2, Ppid, Ift74, Cenpp, Dpy19l2, Marchf11, Btaf1, Ccdc181, Cfap97, Calm1, Cep83os, Mroh4, Pabpc6, Smim13, Cabcoco1, Supt20, Fignl1, Meig1,
Pgam2, Rtraf, Rexo2, Plaat5, Pwwp3a, Tcfl5, Ddx25, Stk31, Cenpv, Cdc20, Dnah8, Arl6, Pbk, Rdh11, Psmc2, Pierce2, Pkig, Dynlt2a3, 4930544G11Rik, Pam16, Nol8, Fam216a, Spesp1, Pdha2, Efhd2,
Rnls, Nxt1, Chmp2b, Gpr160, Hnrnpll, 1700019A02Rik, Pgp, Abhd14a, Nup205, Fabp9, Tbpl1, Cmtm2b, Pabpc2, Tma7, Ube2d2b, Ttc29, D1Pas1, Tsacc, Spata1, Mns1, Ciao2a, Pdcd5, Haspin, Kdm3a, Taf9-ps,
Syce3, Nudt4, Nop10, Smc4, Mtmr6, Smim8, 5330409N07Rik, Dynlrb2, Rasl2-9, Chst1, Gkap1, Bbof1, Dnajc15, Usp1, Clec2m, Adam5, Spata4, Wfdc15a, Ezh2, Hnrnpu, Zc3h14, Zfand4, Txnrd3, Nup50l, Rangrf,
Phf7, 1700020N01Rik, Capza1, Morn2, Ube2t, Adam3, Cetn4, Arl3, Bcap29, Chrac1, Sephs2, Ranbp9, Emc2, 4930405N21Rik, Ppp1r36, Slc2a3, Piwil2, Ift140, Baz1a, Ccnyl1, Cry1, Sf3b1, Syce1, Gramd1c, Bscl2,
Psmc3ip, 1700006A11Rik, LOC100504120, 1700006J14Rik, Uchl3, Irak1bp1, Pebp1, Cwc15, 4921524J17Rik, Taf7l2, Morn5, Crybg3, B3galnt1, Cox5a, Atp6v1d, Pptc7, Nup88, Ccnh, Gtsf1, Ybx3, Polr1has, Psip1, Khdrbs3, Dlat, Rpa1,
Calm2, LOC100503721, Pex13, Tuba3a, Pabpc1, Serf1, Ppia, Ropn1l, Srp14, Dis3l, Tmbim7, Sycp1, Ssh2, Rsph1, Cetn1, Tcp10b, Slc25a39, Sucla2, Rp9, Ldhal6b, LOC100504949, Gtf2a1l, H3f3b, 1700102P08Rik, Pmpcb,
Lrrc34, Srsf3, Dynlt1a, Spata33, Gm8267, Ccp110, Donson, Limd2, Ndufv2, Stmn1, Hormad1, Fnta, Mdh1b, Fam229b, Taf9, Cct4, Psma3, Rbm46, Ccdc38, Ddx4, Cdc42ep3, Actg1, Rpl39l, Kiz, Sh3gl3,
Acyp1, H3f5, Dkkl1, Id4, Fam241a, Sprtn, Prss59, 1700097N02Rik, Rsph3b, Lancl2, Pde3b, 1700097M23Rik, Cox6b2, Hsf5, Haus1, Atxn7l3b, Mff, Spink2, Cct6a, 4933406F09Rik, Gstm5, Vdac2, Spcs1, Sh3glb1, Glipr1l2,
Hsp90aa1, Cers3, Lrrc63, Eif1b, Tex12, Tdrg1, Cct6b, Sord, BC051142, Dync1i2, Ddx43, Srp9, Actr6, Ptbp2, Efcab7, Psmc3, Pld6, 1700018B24Rik, Ift122, Ddt, Ift70a1, Tcp10a, Catsperz, Adam32, Cep70,
Mdc1, Med9os, Lrwd1, Slc25a31, Ddx39a, Dnah7b, Larp7, Cklf, Atp6v1g1, Snrpe, Ndufaf3, Coxfa4l3, Agbl5, Spag6, Pfn2, Ldha, Uqcrb, Rbakdn, Lyar, Chchd6, Fbp1, Sap30, Gml2, Selenow, Ift70a2,
Mreg, Eif3e, Stk33, Ldhc, Hagh, Gm7444, Eid3, Ybx1, Lrrc37, H2az1, Csnk2b, Kpna2, Atr, Ccdc136, Cmtm2a, AK010878, Cct5, 4931408D14Rik, Ppp1cc, Diablo, Shcbp1l, Cks2, Ptpn20, Ppp3r2, Mlf1,
4930579G24Rik, Ybx2, Ndufb5, Eif1, Adad1, Nae1, Mrpl39, Usp2, Cfap36, Ccdc89, Dnajb1, Nphp1, Upf3a, Asrgl1, Gsdme, 4930444F02Rik, Piwil1, Zmynd10, Cfap68, Arid2, Zfp110, Ran, 1700110I01Rik, Sycp2, Matr3,
Gk2, Efhd1, Morc2b, Cyct, Ccdc39, Setx, Cox6c, Hspa2, Hspb9, Glt8d1, Ube2u, Cetn3, Trim27, Hdgfl1, Clgn, Spa17, Chd1l, Ik, 1700029M20Rik, Gm19579, Sycp3
